Gene set: Effects Nik Self-Renewal Hematopoietic GSE88949 1
Species: Mus musculus
Database: Enrichr library RNAseq Automatic GEO Signatures Mouse
Study: GSE88949
Set type: genes differentially expressed between conditions of a GEO RNA-seq study

Up-regulated or higher (250):
Fscn1, Hbb-bt, Serpina3g, Dlk1, Hbb-bs, Cyyr1, Tnip1, Gmpr, Pkdcc, Nfkb2, Prnp, RP23-281F13.1, Golga7b, Tpsb2, Oasl2, Il27ra, Tbc1d8, Gbp4, Trib1, Irs2, Gbp9, Pirb, Herc2, Hecw1, Lrch1,
Csn2, Bcam, Ahcyl2, Parp3, Itgb3, Mreg, Inf2, Mdk, Tgtp1, Serpinb9b, Ngp, Il2rg, Ptk2, Tap1, Gdpd5, Igtp, Plscr1, Madcam1, Icam1, Igsf3, Synj2, Grap, Cd82, Tmcc2, Phc3,
Stoml1, Gbp8, Tph1, Cep85, Slc15a3, Cd74, Cdc25b, Tmem151b, Obscn, Hba-a1, Kif1b, Dst, Slc25a37, Eno2, Gvin2, Tnfaip3, Axin2, Mfhas1, Actr3b, Gpr25, Btn1a1, Stxbp6, Rcvrn, Gbp2, Fn1,
Sspo, Tgtp2, Gnb4, Bmp2k, Ifi30, D430019H16Rik, Iigp1, Cdkn2a, Ltb, Tmem123, Bhlhe40, Cybb, Ier5, Bcl2a1a, Tnrc6b, 4930523C07Rik, Plekhg5, Slc28a2, Phldb1, Mxd1, Il1rl1, Ccdc88a, Socs2, Relb, Rnf19b,
Il9r, Gm9195, Slc4a3, H2-Ab1, Casp4, Ms4a6c, Zmat3, Ccl19, Rapgef1, Rnf32, Hba-a2, Dock9, Sec11c, Il13ra1, Mvp, Ube2l6, Tvp23a, App, Ceacam15, Cep162, Rab21, Net1, Rhbdl2, Ifitm3, Hvcn1,
Ephx2, Ankrd33b, H2-Eb1, Tent5c, Chst1, Apobec1, Isg15, Ca2, Papss2, Gbp7, Cd55, Mink1, Spib, Fut4, Fmnl2, Rigi, Adam11, Zbtb18, H2-Q4, Adam9, Uba7, Mcpt4, Stat1, Cpeb4, Alas2,
Trnp1, Rassf4, Sh3pxd2a, H2-DMb1, Aire, Ccng1, Cacnb3, Shb, Ccl19-ps4, Dll4, Rras2, Serpina3f, Nrg1, Hbb-y, Slc17a8, Podnl1, Parp14, Tank, Slc4a1, Pdzrn4, Dusp4, Serpinb6b, Nfkbia, Snap23, Nlrc5,
Tcstv6a, Pakap, Zc3h12a, Ssh1, Trim7, AIM1, Hbb-bh1, St3gal2, Ciita, Zcchc12, Kcnk6, Igf2r, Cyba, Gria3, Psd, Rnf213, Irf7, Zfp467, Nfkbie, S1pr3, Mpp1, Oas3, Ifi27, Pde4dip, Kalrn,
Plxnb2, Src, Col14a1, H2-Aa, Dennd4a, Gbp6, Gbp3, Cntnap1, Stra6, Tapbp, Myo1h, Tmem63b, Dhx58, Icosl, Birc2, Isg20, Cxcl10, Drc7, Apol11b, Slc6a12, Pygl, Gbp5, Csf2rb2, Fyb1, Ehd3,
Birc3, Ryr3, Fmn1, Cadm3, Cgnl1, Klhl36, Whrn, E2f2, Dnmt3l, Pgr15l, Serpinb9, Bcl3, Pmaip1, Pitpnm1, Esyt2, Fam174b, Slc44a1, Celsr1, Mgst3, Tcf7, Map3k14, H2-DMb2, Rhbdf1, Fcamr, Slc6a13

Down-regulated or lower (250):
Abl2, Acaca, Acan, Acot11, Adgrg3, Adgrl4, Adss1, Afap1l1, Agtrap, Aldh2, Aldh7a1, Alox5ap, Amot, Anks1, Anxa1, Apcdd1, Por, Arhgap32, Armcx6, Arrdc3, Bahcc1, Baiap2, BC035044, Bcl2, Bcr,
Bex3, Btbd3, Capn5, Ccdc149, Cd34, Cd93, Cdc42bpa, Cdca7, Cdca7l, Cep131, Chdh, Clec12a, Cln6, Clstn1, Clstn3, Cnn3, Col10a1, Coxfa4, Crispld1, Csf3r, Ctdspl, Ctla2a, Ctla2b, Dab2ip, Dach1,
Dctd, Ddx4, Dhrs3, Dipk1b, Dnph1, Dpy19l3, Dtx4, Dusp6, Dynlt1-ps1, Ecscr, Eeig2, Efcc1, Egfl7, Egln3, Lbp, Eid1, Elovl6, Emb, Emcn, Emilin1, Emp1, Eng, Hlf, Epha7, Erf,
Exoc3l2, Eya2, F2rl3, Fam117a, Fam171a1, Fam181b, Fam43a, Fbxo21, Fgd5, Fkbp1a, Flt3, Foxred2, Fut7, Gabarapl1, Galnt2, Gas2l3, Gcnt2, Gcsh, Gjb3, Gm7334, Gm8924, Gng12, Gucy1a1, Hacd1, Hexa,
Hk2, Hmga2, Hmgn2, Hnf4a, Homer3, Dap, Ica1, Igf2bp2, Igf2bp3, Igfbp4, Igsf8, Il12a, Il17re, Impa2, Impdh1, Khdrbs3, Klf10, Klhl23, Krt18, Lgals1, Lmnb2, Lmo1, Lmo2, Lonrf3, Lrp5,
Ltbr, Macrod1, Macroh2a1, Maml3, Man1c1, Map7, Mapre2, Mc5r, Mdga1, Mfng, Mmrn1, Mospd3, Mpl, Mpo, Msra, Msrb3, Myct1, Myo7a, Nfam1, Nme4, Nnt, Npepl1, Nr0b2, Nrm, Nynrin,
Obsl1, Oxct1, P2ry2, Pacs2, Padi4, Pals2, Pam, Pcdh7, Pck2, Pcyox1l, Pdk1, Pear1, Per3, Pgm2l1, Phactr2, Pik3c2b, Pimreg, Pak1, Plppr3, Ppic, Ppp1r9a, Prkg1, Prps2, Ptafr, Ptger3,
Ptgs1, Ptk7, Ptpn7, Pxylp1, Rab31, Rab38, Ramp1, Rasa3, Rasgrp2, Rassf9, Rbp1, Rcor2, Rhobtb3, Rin3, Rnf130, Rnf144a, Rnf150, Robo4, Rpl13-ps6, Sall2, Selenon, Sema3d, Serpinf1, Sgsm1, Sh2b2,
Sh2d5, Shank3, Shisa8, Slc16a7, Slc25a12, Slc25a15, Slc68a1, Slco3a1, Smo, Smtn, Sox12, Sox13, Ssbp2, Ssbp4, Stard8, Stmn1, Svip, Syce2, Tbc1d16, Tbkbp1, Tdrkh, Tfap4, Tfpi, Tie1, Tifab,
Timeless, Tm6sf1, Tmem164, Tmem40, Tmem98, Tnfrsf1a, Trf, Trim16, Tspan14, Tspan4, Tspan5, Tst, Txnrd3, Uaca, Ugt1a7c, Vat1, Vav3, Vill, Vldlr, Wwc2, Zbed3, Zc3hav1l, Zfp422, Zfp704, Zyx
